Organism: Homo sapiens
Source: Enrichr library L1000 Kinase and GPCR Perturbations
Set type: genes differentially expressed after knockdown, knockout, mutation or overexpression of the named gene
Resource: https://clue.io/

Up-regulated or higher (300):
ABCB11, ABCB4, ACHE, ACO2, ACSL6, ADAMTS8, ADGRB3, ADGRV1, ADRA1D, AFDN, AGBL3, ALX4, AMELX, AMFR, ANKRD36BP2, AP4E1, APBA3, APBB3, ASMTL-AS1, ATXN3L, BAG4, BMP15, BPESC1, BRAP, BZW2,
C3orf36, CACNA1S, CARF, CASP9, CCDC177, CCDC70, CCKAR, CDC16, CDKL5, CEP164, CEP41, CEP43, CEP72, CFAP68, CFDP1, CHMP1B, CIRSR, CLCA3P, CNGB1, CNOT4, COL3A1, COLEC10, COPG1, CPLX2, CRYBA2,
CRYBB2P1, CSNK1G1, CTNNB1, CTSD, DAPK2, DBP, DCTN2, DDI2, DEFB126, DELEC1, DERL1, DHX57, DIAPH3, DIPK2B, DMC1, DMWD, DPP6, DROSHA, DTYMK, DYSF, EFHC2, EGLN3, ELOA2, EPO, ESD,
EVI5, EXOC6B, EXOSC1, EZH1, FAM13C, FAM224A, FAM86C1P, FASTKD2, FCGR1A, FGF18, FLJ13224, FLJ21369, FOCAD, FRAS1, FSHB, GAP43, GCK, GCM2, GH1, GHRHR, GJA9, GJB5, GLP1R, GMEB2, GNAT3,
GOSR2, GPR88, GPX5, GSK3A, GUCA1A, GUCY2F, H2AC18, H3C11, H4C11, H4C7, HCG9, HCRT, HEATR1, HES2, HNRNPA3P1, HNRNPL, HNRNPU, HRH4, HSD17B2, HTR1B, HTR4, IFT140, IKZF2, IL12B, IL12RB1,
ITFG1, ITGB1, KCNA2, KCNV2, KIAA0087, KLF8, KLHL36, KRTAP9-9, LAMB4, LBX1, LHX3, LINC00837, LOC100130741, LOC100131298, LOC100272228, LOC100505960, MAK16, MANBA, MC5R, MCF2L2, MCHR1, METTL16, MFAP3L, MGC13053, MGC4859,
MIR622, MKRN3, MLNR, MMP16, MORC1, MROH9, MS4A2, MSH4, MTRF1L, MUSK, MYCN, MYOZ2, NAG18, NAGA, NDRG2, NDST1, NDUFS1, NECTIN2, NEUROG1, NHLH2, NKX2-2, NPHP1, NR2E1, NRSN2, NSUN7,
NXPH4, OBP2A, OPRM1, OPTN, OR10H2, OR2B6, OR2J2, OR2W1, OR3A1, OR3A2, OR7E87P, PAGE4, PBOV1, PCDH11X, PCDHA5, PCDHB17P, PCDHGA11, PCDHGB6, PDPR, PFKFB1, PIBF1, PLA2R1, PLEKHH3, PNLIPRP2, POU1F1,
POU3F1, PPARA, PPIEL, PPM1H, PRDM10, PRDM11, PRKN, PRO2012, PROX1, PRR14, PTCD1, PTCH2, PTENP1, PTPN13, PTPRB, PTPRZ1, PURG, RAB40AL, RAB9BP1, RAP2B, RARS2, RASGRP2, RASGRP3, RBM12B-AS1, RBM26,
RBMXL2, RBP3, REC8, RFC1, RPS5, RRP12, RUVBL1, S1PR5, SCAI, SCN3B, SCRN3, SLC12A4, SLC16A1, SLC18A3, SLC4A10, SLC6A11, SLC6A2, SLC9A7, SOX14, SP2, SP3P, SPAST, SPIDR, ST8SIA4, STAU1,
STT3A, STXBP5L, SYCE1L, SYNGR4, TAAR3P, TACR1, TALDO1, TAPT1, TAS2R3, TAS2R7, TCOF1, TECTA, TFDP3, THAP3, THAP9, THTPA, TIE1, TLL1, TMEM120B, TRPC5, TRPM1, TRPM3, TRPM6, TRPM8, TSPAN2,
TUB, TUBB7P, USP53, UTF1, UTP14C, VDAC1, VHL, VIP, VPS50, WASF2, WWC1, YBX3, ZCCHC4, ZFAND3, ZIC4, ZNF132, ZNF157, ZNF211, ZNF234, ZNF480, ZNF674, ZNF695, ZNF778, ZNF80, ZNF81

Down-regulated or lower (300):
ABCA2, ABCC5, ABCF3, ABR, ACADVL, ACOX2, ACVR1B, ADARB1, ADRB2, AKAP13, ALG12, ANKFY1, ANKRD12, AOX1, APBA2, ARIH2, ARPC4, ARSB, ASB13, ASCL1, ATOSB, ATP6V0A1, ATP6V1D, ATRNL1, ATXN3,
ATXN8OS, BAHD1, BLMH, BRPF1, C14ORF56, C1orf115, C1orf21, C1QTNF1, C3orf52, CACNA1B, CALML3, CAND2, CASP7, CASR, CCNP, CD209, CDC50B, CDK19, CEBPE, CELSR3, CHD5, CHN2, CHRNE, CKAP2, CKS2,
CLDN14, CLOCK, CMKLR1, COPS7A, COX7A2L, CRK, CRY1, CYCS, CYP1A1, CYP4A22, CYTH2, DAP3, DIP2C, DNAH9, DOK3, DRC4, DUSP2, DVL1, E2F1, EDA2R, ELOA, EMC6, ERI3, ERMAP, FAM131A,
FAM131B, FGF12, FNDC8, FOXA1, FOXN1, FOXP3, FRG1, FSTL4, FUCA1, FZD9, GABARAPL3, GAPVD1, GGA3, GHR, GINS3, GLRX2, GML, GNL2, GOLGA8A, GPR107, GPR17, GTF2H2B, H2AZ1, H2BC15, H3C3,
H3C8, HADHA, HBEGF, HNRNPUL2, HPCA, HTR6, HUS1, IDE, IL10RB, IL17RC, IL2, INE1, INTS6, IRF2, ITGA2, ITGBL1, ITK, IZUMO4, KANSL3, KCNAB3, KCNJ1, KCNJ4, KCNK5, KEL, KIF1C,
KIR3DX1, KLF12, KLHL7, KRT37, KRTAP5-9, LARGE1, LGI2, LHX5, LINC01565, LOC100507619, LOC441601, LPAL2, LTBR, MAGEC2, MAP3K10, MAP4K3, MAP6D1, MAPKAPK3, MATCAP2, MBIP, MBNL2, MED4, MERTK, MICB, MID2,
MIEF1, MLLT11, MLXIP, MMP15, MNAT1, MRPL35, MS4A5, MSC, MUC2, NCAPG2, NCKAP1L, NECTIN1, NELL1, NIPBL, NPHS1, NPPB, NTM, NUP160, NUP88, OR2S2, OR5I1, OR6A2, OXCT2, PAK5, PAX7,
PCDHA2, PCDHB1, PCID2, PCYT1A, PDE3B, PDK1, PDSS1, PDSS2, PES1, PEX5L, PF4V1, PHTF1, PICALM, PIGP, PIGQ, PKD1, PKDREJ, PLA2G6, PLD1, PLEK2, PLEKHA5, PLK3, PMS2P1, PMS2P3, PNPO,
POFUT2, POLR2F, POLR2J, POP1, PPM1B, PPM1G, PPP2R5D, PRKAA2, PRLH, PRR34, PSG11, PSMC3IP, PSME4, PTPRJ, PUS7L, PYGM, RAD51D, RAD9A, RASA2, RBM28, RERE, RFX5, RIC3, RINT1, RNF17,
RNF8, RNFT1, RSPH14, SAE1, SAMHD1, SAYSD1, SCAF11, SCAMP1, SCIN, SCN1B, SETD1A, SHOX, SIX5, SLA, SLC22A8, SLC30A4, SLC34A1, SLC39A1, SLC5A2, SLC66A3, SLC6A6, SLCO1B1, SMAD3, SMARCA5, SMG5,
SMPD1, SMYD2, SORBS3, SPIN1, SPP2, SPTLC2, SQSTM1, SRRT, SSPN, ST6GALNAC5, SZRD1, TBCCD1, TBCD, TBKBP1, TES, TM9SF1, TMEM248, TNFAIP1, TNFRSF13B, TNP1, TNPO1, TOR1A, TPI1, TRIM3, TSGA10,
TSSC4, TSSK1B, TTBK2, TTLL7, TTPA, UBE2L3, UBXN7, UGGT1, UMOD, USP11, USP8, VDAC3, VPS54, WDR62, YES1, ZBTB48, ZNF274, ZNF276, ZNF277, ZNF335, ZNF384, ZNF408, ZNF451, ZNF609, ZSCAN5A

Gene list: NOX1 knockdown 96h HCC515
